# Markers Of Gigantocellular Group In Myelencephalon PMID22996553

Organism: Homo sapiens
Source: Enrichr library HDSigDB Human 2021
Set type: gene signatures collected for Huntington's disease research
Resource: https://www.hdinhd.org/

Genes (15):
ADGRG2, CARTPT, CERCAM, CRHBP, DMRT3, EN1, HS3ST2, HTR2C, MINAR2, NPTX2, ONECUT2, PENK, SLC30A3, SST, VSX2

Study: PMID:22996553
